# TPGS2

Organism: Homo sapiens
Source: CM4AI KOLF21J CRISPRi Gene Perturbation Atlas, Harmonizome

Up-regulated genes (215):
ABCA13, ABCA4, ABCA9, ADAM29, ADAT3, ADRA2A, AFG2B, AK3, ALDOB, ANGPTL6, ANKRD34A, ANKRD55, ANXA8, APELA, ARR3, ATP13A4, AWAT1, BHLHA9, BHMT2, BOD1L2, BTBD17, BTK, BTNL2, C1orf105, C2CD4B,
CAMK2B, CARNS1, CCDC134, CCL27, CCNA1, CDH22, CHMP1B, CHRDL2, CHRNB2, CKMT2, CNOT8, CNTN5, COA7, COX6A2, CRYBA1, CXCL1, CYP2C18, CYP2C19, DACH1, DAPL1, DCAF11, DEF8, DOCK3, DOCK8, EDAR,
ELMOD1, EPHA3, ESPL1, EXOC1L, EXT1, FAM161B, FBXO38, FBXO40, FGB, FGF16, FOXD1, FSCN2, FXYD5, FZD7, GBA3, GDA, GET3, GFPT2, GFRA3, GGT7, GJD2, GP1BB, GPAT3, GRAPL, GTPBP3,
H2AC1, H2BC1, H2BW1, HAL, HAPSTR2, HAVCR1, HNF1B, HPF1, HTRA4, IER5L, IGFBP1, IL17D, IL1R1, JMY, KASH5, KBTBD3, KCND3, KCNV1, KLF1, KLHL1, KLHL22, KLK6, KRT17, KRTCAP3, LCN10,
LCN12, LRRC14B, LRRC31, MAD1L1, MBLAC1, MED26, MED9, MEOX1, MPZL3, MYADML2, MYL4, NAF1, NANOS3, NBAS, NCBP2AS2, NCMAP, NLRP10, NMUR1, NPFF, OC90, ODAPH, OLIG1, OLIG3, OR14A16, OR2A12,
OR4N2, OR51M1, OR52P1, OR56A5, OR56B1, OTOP2, OXER1, PAX3, PCDHB8, PCK1, PDCD7, PDE10A, PEAR1, PGAM4, PGM5, PI16, PIH1D2, PKD2, PNMA6F, PODN, PPP1R27, PROP1, PRR4, PRSS33, PTGDR,
PUS1, RABL3, RASD1, RBM19, RBM24, RBP4, RDH8, RGS4, RLBP1, RNF222, RSAD2, SAMD15, SCN10A, SELL, SELPLG, SERPINA11, SERPINA6, SFTPB, SLC22A9, SLC25A3, SMCO1, SOX18, SPA17, SPACA7, SPACDR,
SPAG6, SPATS1, SPMIP7, STRC, TANC1, TAS2R19, TAS2R38, TCAP, TCEA1, TESPA1, THAP5, TICAM2, TINAGL1, TKTL1, TLE6, TMEFF1, TMEM121, TMEM132D, TMEM52B, TPPP3, TPSAB1, TRAF1, TRAK1, TRPV5, TSPAN19,
UGT2B7, UNC80, VEGFD, VSX1, WDR87, YWHAG, ZBED1, ZBTB1, ZDHHC13, ZFP91, ZNF703, ZNF780B, ZNG1B, ZSCAN4, ZYG11B
